BRG1 501 Melanocytes knockdown GSE61966
Homo sapiens, Enrichr library RNA-Seq Disease Gene and Drug Signatures from GEO

Study: GSE61966
Set type: genes differentially expressed between conditions of a GEO RNA-seq study
Resource: http://www.ncbi.nlm.nih.gov/geo/

Up-regulated or higher (497):
ABCE1, ABL2, AC240274, ACP1, ACTB, ACTN1, ACTN4, ADRM1, AHSA1, AKAP17A, AKIRIN1, AKR1A1, AKT1S1, ALDH18A1, AMOTL2, AMPD2, ANKRD1, ANKRD11, ANKRD52, ANXA1, AOC3, AP000769, AP5Z1, APOL2, ARF1,
ARF4, ARHGAP1, ARL1, ARPC4, ATAD3B, ATF4, ATXN2L, AZIN1, BCL9L, BMI1, BNIP3, BOLA2B, BRD2, BRD4, BUD31, C8orf33, CALM2, CBX6, CCDC86, CCN1, CCN2, CCNI, CCT5, CD2BP2, CDC37,
CDC42, CDK11A, CDK11B, CDK16, CDKN2B, CDV3, CELF1, CEMIP2, CFL2, CHCHD2, CHORDC1, CITED2, CIZ1, CLPTM1L, CLTA, CNBP, CNN2, CNN3, COLGALT1, COPB2, COPZ1, COTL1, COX20, CREB5, CRKL,
CSNK2A1, CYB5R3, DAG1, DCAF13, DCTN5, DDA1, DDIT3, DDX18, DDX39A, DHX38, DIS3, DNAJA1, DOT1L, DPH2, DPM2, DUXAP9, DYNLRB1, EDC3, EEF1A1, EEF1B2, EI24, EIF1, EIF2AK3, EIF2S3, EIF3B,
EIF3I, EIF3M, EIF4A2, EIF4G1, EIF4G2, EIF5A, EIF6, ELOVL5, ENTPD4, EPN1, ERF, EZR, FAM168B, FAM171B, FAM222B, FAM32A, FAM53C, FBL, FIGNL1, FKBP1A, FLNA, FN1, FTSJ3, FURIN, GADD45A,
GAR1, GATAD2A, GBF1, GDE1, GDF15, GET4, GIPC1, GNG11, GNL2, GNL3, GOLGA3, GOLT1B, GPR161, H3-3B, HCFC1, HDLBP, HERPUD1, HIPK1, HM13, HMGN2, HMOX1, HNRNPA1, HNRNPAB, HNRNPDL, HNRNPH1,
HSPA1B, HSPA8, HSPH1, ID2, ID3, IER3, IFRD1, IL24, ILF3, IMPDH2, IRAK1, IRS1, IST1, JUN, JUND, KCTD10, KDELR2, KDM2A, KDM6B, KIRREL1, KLF6, KLHDC3, KLHL21, KPNA4, KRTAP19-1,
KRTAP2-3, LAMTOR1, LARP1, LASP1, LDHA, LEF1, LMNA, LSG1, LTAP1, M6PR, MACF1, MAFK, MAGEA10, MAGEA4, MAGED2, MALT1, MAPKAP1, MAT2A, MAZ, MBD1, MCL1, MED24, MEF2D, MIEF1, MKNK2,
MMADHC, MORC2, MORC4, MORF4L1, MORF4L2, MRTO4, MSTO1, MT-ATP6, MT-CO3, MT-CYB, MT-ND1, MT-ND2, MT-ND3, MT-ND4, MT-ND4L, MT-ND5, MT-ND6, MTATP6P1, MTND2P28, MTND4P12, MTRNR2L1, MTRNR2L12, MTRNR2L4, MTRNR2L6, MTRNR2L8,
MYH9, MYL12B, NAA50, NACC1, NAT9, NCBP2, NCLN, NFAT5, NFE2L1, NGRN, NKD1, NKIRAS2, NME2, NOC2L, NOL6, NONO, NQO2, NSMF, NUDC, NUDT4, NUS1, ODC1, P4HB, PABPC1, PABPC4,
PCBP2, PCF11, PDCD11, PDP1, PDXK, PEA15, PEDS1, PEG10, PES1, PFDN2, PFN1, PGM3, PHKA2, PIK3R2, PIM1, PIM3, PISD, PKN1, PLEKHJ1, PNRC2, POLDIP2, POLE3, POLR2A, POLR2C, POLR3D,
POLR3H, POM121, POM121C, PPP1CB, PPP1CC, PPP1R15A, PPP2CB, PPP2R1A, PPP4C, PPP6R1, PPRC1, PRAG1, PRAME, PRDX1, PRELID1, PSMA5, PTGES3, PTMA, PTPA, PYCR1, RABGGTB, RAC1, RAF1, RALA, RANGAP1,
RAP1B, RBM3, RBM39, REPIN1, RERE, RHOA, RHOB, RHOC, RNF114, RNF216, RNF4, RNF43, RNF44, RNPS1, RP11-2C24, RPL10, RPL11, RPL15, RPL17, RPL18, RPL18A, RPL21, RPL22, RPL23A, RPL23AP42,
RPL26, RPL27A, RPL30, RPL32, RPL34, RPL37, RPL38, RPL41, RPL7, RPL7L1, RPL9P8, RPLP0, RPLP1, RPS13, RPS14, RPS15A, RPS17, RPS19, RPS20, RPS21, RPS25, RPS26, RPS27, RPS27A, RPS29,
RPS3, RPS4X, RPS5, RPS7, RPSA, RRP12, RSL24D1, RTN4, S100A11, SAMD4A, SAMD4B, SAR1A, SBF1, SEC13, SEC22B, SEC24C, SEC31A, SEC61A1, SERP1, SERPINE1, SET, SF3B5, SFT2D2, SH3GL1, SIKE1,
SLAIN2, SLC16A1, SLC1A5, SLC25A37, SLC2A3, SLC30A7, SLC35A2, SLC35E1, SLC39A1, SLC39A7, SLC3A2, SLC7A1, SLC7A5, SLC7A8, SMG1, SMURF2, SNHG32, SNPH, SOD2, SPATA2, SPRY2, SPRY4, SQSTM1, SRF, SRM,
SRPRB, SRXN1, SSR3, SSU72, ST13, STK40, STX3, SUB1, SUPT5H, SURF4, SYNCRIP, SYVN1, SZRD1, TAF13, TAF1D, TAF7, TBL1XR1, TCP1, TEX261, TFE3, TFG, THOC5, TJAP1, TMBIM1, TMED2,
TMED3, TMED4, TMEM167A, TMEM184B, TNFAIP1, TNFRSF12A, TNPO2, TOMM22, TOMM34, TOMM5, TOMM70, TOR1AIP2, TPCN1, TPD52L2, TPM3, TPRG1L, TPT1, TRAF7, TRIM28, TSC22D1, TSC22D2, TSPY1, TSPYL2, TUBA1C, TWF1,
TXNIP, TXNRD1, U2AF2, UBC, UBE2D3, UBE2G1, UBFD1, UBQLN4, UFM1, UQCRH, URM1, USP36, USP53, VARS1, VCX, VCX3A, VCY, VCY1B, VIM, VMA21, VMP1, WASH6P, WDR3, WDR55, WDR77,
WIPI2, WNK4, XPO6, YBX1, YES1, YIPF5, YJEFN3, YKT6, YRDC, YWHAB, ZC3H7B, ZCCHC14, ZNF121, ZNF146, ZNF207, ZNF263, ZNF622, ZNF780B, ZNG1C, ZPR1, ZSWIM8, ZYX

Down-regulated or lower (494):
ACLY ACO2 ACSL3 ACTG1 ACTR3 ADAM10 ADAM9 ADAR ADD3 ADGRG1 ADGRG6 AFDN AGAP3 AGRN AHCYL1 AKAP12 ALDH2 ALDOA ANKRD28 ANLN ANTXR1 ANXA2 ANXA6 AP1S2 AP2M1
AP3D1 APCDD1 APLP2 APOE APP ARAP1 ARHGAP29 ARHGAP31 ARPC1B ASAH1 ATF6B ATP10A ATP1A1 ATP2A2 ATP5F1B ATP6AP1 ATP6V0B ATP6V1B2 ATP6V1C1 ATP6V1E1 ATP6V1G1 ATP6V1H ATP8B2 ATXN10 B4GALT5
BAAT BAHCC1 BCAN BCAP31 BEST1 BHLHE41 BIRC7 BLTP2 BMPR2 BNIP3L BSG CALR CALU CANX CAP1 CAPN3 CCND1 CCNL2 CCT7 CD46 CD59 CD63 CD68 CDC25B CDC42EP3
CDH3 CDK2 CDK5RAP2 CDS2 CEACAM1 CENPB CENPF CEP170 CFL1 CHD4 CHL1 CHST11 CIT CKB CLCN7 CLSTN1 COMT CORO1C CPEB2 CPNE1 CPXM1 CROCC CST3 CTNNA1 CTNNB1
CTSB CTSD CTSF CTSL CTSZ CYGB DAB2 DCT DDOST DDX17 DDX5 DENND2D DIPK1B DNAJC13 DST DYNC1H1 ECM1 EDNRB EEF1G EID1 EIF2AK1 EIF3A EN2 ENO1 ENO2
EPAS1 EPS8 ERMP1 ETS1 ETV1 ETV5 FADS1 FARP1 FARP2 FASN FDFT1 FEM1B FEN1 FKBP10 FLOT1 FMN1 FMNL2 FNIP2 FSTL1 FTH1 FUS FYTTD1 GAK GALNT2 GANAB
GAPDH GAS7 GBA1 GDI1 GGA1 GGA2 GGT7 GK GLMP GLO1 GLUL GNAS GNB1 GNPTAB GNS GOLGA4 GOLGA8B GPAA1 GPAT4 GPI GPM6B GPNMB GPR107 GPR137B GPR143
GPRC5B GRK3 GRN GSTO1 GSTP1 H2AZ1 HADHA HEXA HEXB HEXIM1 HK1 HLA-A HMCN1 HMGB1 HNRNPK HP1BP3 HPGD HPS4 HSP90AB1 HSP90B1 HSPA4 HSPA5 HSPD1 HUWE1 HYOU1
IFI16 IFI6 IGF1R IGF2R IGFBP2 IGFN1 IGSF3 IGSF8 IL1RAP IL6R INSIG1 IQCE ITGA7 ITGA9 ITGAX ITM2B ITM2C ITPKB IVNS1ABP JAG1 JAK1 KCNAB2 KIT KPNB1 KTN1
LAMA1 LAMB2 LAMC1 LAMP2 LDHB LENG8 LITAF LONP2 LONRF1 LRP1 LRPAP1 MAEA MAP4K4 MAPK1 MBP MCAM MCFD2 MCM5 MDH1 MESD MET METTL9 MICAL1 MIF MITF
MKI67 MLANA MLEC MLPH MME MMP14 MOXD1 MT-CO2 MTDH MTX1 MXRA7 MYH10 MYO10 MYO1B MYO5A MYO9B NAV2 NBL1 NEDD4L NIN NIPSNAP1 NNT NOMO1 NOTCH2 NRP2
NUCB1 NUCKS1 NUCLEOLIN NUP210 OGDH OGT OSBPL10 OSTM1 PACSIN2 PAEP PARP1 PBRM1 PBXIP1 PCBP1 PCCA PCNA PDIA3 PDIA4 PDIA6 PDK4 PFKP PGAM1 PGK1 PGM1 PHGDH
PI4K2A PIK3CB PKD1L2 PKM PLBD2 PLCG1 PLD1 PLEKHA5 PLEKHH1 PLP1 PLTP PLXNA1 PLXNB2 PLXNC1 PPARD PPARGC1A PPFIA1 PPIA PPIB PRC1 PRDM7 PRKCB PRKD3 PRKDC PROS1
PRUNE2 PRXL2A PSAP PSMA7 PTK7 PTPN1 PTPN11 PTPRM PTTG1IP PURB PYGL QARS QPCT RAB27A RAB32 RAB38 RAB5B RAB6B RAB7A RACK1 RANBP10 RBBP7 RCC2 RETREG2 RFLNB
RIPK4 RNF144A RNF213 RPL10A RPL12 RPL13 RPL13A RPL19 RPL29 RPL3 RPL37A RPL4 RPL5 RPL6 RPL8 RPN2 RPS11 RPS18 RPS2 RPS24 RPS3A RRBP1 RTF2 SARAF SCARB1
SCD SDC3 SDCBP SDHA SEMA4C SEMA5A SEMA6A SEPHS2 SERBP1 SERINC1 SERPINE2 SERPINF1 SGSM2 SH3PXD2A SHTN1 SIRPA SLC19A2 SLC1A4 SLC23A2 SLC24A5 SLC25A5 SLC25A6 SLC31A1 SLC39A6 SLC44A1
SLC45A2 SLC6A15 SLC6A17 SMARCA4 SMC1A SMC4 SMS SNCA SNRNP200 SNRNP70 SNX25 SORT1 SOX10 SOX6 SPARC SPTAN1 SPTBN1 SREBF2 SRRM2 SRSF11 SRSF5 SSR4 ST3GAL4 ST3GAL6 STAT1
STOM STRADB STT3B STX16 STX7 STXBP1 SULT1C2 SUMF2 SUPT16H SYTL2 TACC1 TANC1 TBC1D16 TBC1D2B TBC1D7 TBCD TEAD1 TECR TFAP2A TFRC TIMP2 TKT TMBIM6 TMED10 TNFAIP3
TNFRSF14 TNFRSF19 TOP2A TOP2B TPP1 TPPP TPX2 TRAK2 TRIB2 TRIM63 TRIO TRPM1 TRPV2 TSPAN10 TSPAN3 TTC3 TTYH2 TTYH3 TUBB TUBB2A TUBB4A TYR TYRP1 UBB UBR4
USP22 USP32 USP48 VAT1 VDAC1 VGF WDR26 WIPI1 WWTR1 XPNPEP1 XRCC5 YWHAH YWHAQ ZC3H13 ZEB2 ZFAND5 ZFYVE16 ZNF106 ZNF704
